Terfenadine_NCI-H2030
Homo sapiens, Harmonizome dataset Tahoe Therapeutics Tahoe 100M Perturbation Atlas

Terfenadine perturbation in NCI-H2030 cell line (Tahoe Therapeutics)

Set type: drug perturbation
Association: gene-drug perturbation associations by differential expression of gene following drug perturbation
Measurement: gene expression by RNA-seq

Increased expression (100):
GRAMD1B, FTH1, TXNRD1, SCD, PM20D1, HSP90AB1, EEF2, FTL, RPS12, FGB, KIF5B, YWHAZ, NAMPT, RTN4, PDE4D, MT2A, SEMA3C, CITED2, IGF2, PLOD2, SPTBN1, ZNF292, HSP90AA1, TPD52, NR4A2,
BNIP3L, MATR3, STC1, RPS2, SLC38A2, KLF6, NPM1, PFN1, CCL5, ITGB1, ARHGEF12, FGG, USP3, RB1CC1, SFPQ, LANCL1, MUSK, BIRC3, RPLP1, NCKAP1, SPAG9, RPL23, RPL18, IDI1, CYP24A1,
PDIA6, HMGCS1, PABPC1, NPC1, YBX1, NUP58, GBE1, PFDN2, YBX3, SLC2A3, PCBP2, FXR1, HNRNPA1, TIMP1, WWOX, SFTPA2, PRRC2C, EDIL3, WDR43, SYNCRIP, PTP4A1, TPM3, CHD1, FOS, ANKRD28,
PSMD14, TERF2IP, PPP2R2A, AKAP13, FADS2, KMT2E, MBNL1, SF3B1, HSPD1, RACK1, RPL17-C18orf32, OSBPL9, NCEH1, CYP51A1, B2M, DCAF5, DNAJC1, PCBP1, ANXA1, ARIH1, NEK7, JAK1, OLA1, TNPO1, CSNK1A1

Decreased expression (100):
- GAPDH (glyceraldehyde-3-phosphate dehydrogenase)
- ROBO2 (roundabout guidance receptor 2)
- ACTG1 (actin gamma 1)
- SAMD4A (sterile alpha motif domain containing 4A)
- THSD4 (thrombospondin type 1 domain containing 4)
- IER3 (immediate early response 3)
- PITPNC1 (phosphatidylinositol transfer protein cytoplasmic 1)
- CMIP (c-Maf inducing protein)
- HSPA5 (heat shock protein family A (Hsp70) member 5)
- PTMA (prothymosin alpha)
- TPM4 (tropomyosin 4)
- AHNAK (AHNAK nucleoprotein)
- SHANK2 (SH3 and multiple ankyrin repeat domains 2)
- TPT1 (tumor protein, translationally-controlled 1)
- EIF1 (eukaryotic translation initiation factor 1)
- MCL1 (MCL1 apoptosis regulator, BCL2 family member)
- IGFBP3 (insulin like growth factor binding protein 3)
- VCL (vinculin)
- S100A10 (S100 calcium binding protein A10)
- P4HB (prolyl 4-hydroxylase subunit beta)
- POTEF (POTE ankyrin domain family member F)
- TM4SF1 (transmembrane 4 L six family member 1)
- MTHFD1L (methylenetetrahydrofolate dehydrogenase (NADP+ dependent) 1 like)
- CAVIN1 (caveolae associated protein 1)
- KCNMA1 (potassium calcium-activated channel subfamily M alpha 1)
- TPM1 (tropomyosin 1)
- RPS29 (ribosomal protein S29)
- TAF15 (TATA-box binding protein associated factor 15)
- RPS15 (ribosomal protein S15)
- PYGL (glycogen phosphorylase L)
- RPS25 (ribosomal protein S25)
- EGR1 (early growth response 1)
- HLA-B (major histocompatibility complex, class I, B)
- IGFBP4 (insulin like growth factor binding protein 4)
- ARHGAP26 (Rho GTPase activating protein 26)
- AGAP1 (ArfGAP with GTPase domain, ankyrin repeat and PH domain 1)
- PDLIM5 (PDZ and LIM domain 5)
- LDHA (lactate dehydrogenase A)
- RPS23 (ribosomal protein S23)
- ATG7 (autophagy related 7)
- EGFR (epidermal growth factor receptor)
- EXT1 (exostosin glycosyltransferase 1)
- PPIB (peptidylprolyl isomerase B)
- SERPINE2 (serpin family E member 2)
- DOCK4 (dedicator of cytokinesis 4)
- CUX1 (cut like homeobox 1)
- INTS6 (integrator complex subunit 6)
- GNB1 (G protein subunit beta 1)
- PCNX4 (pecanex 4)
- RPS24 (ribosomal protein S24)
- ATP5F1B (ATP synthase F1 subunit beta)
- MYO1E (myosin IE)
- CDK12 (cyclin dependent kinase 12)
- ARPC2 (actin related protein 2/3 complex subunit 2)
- TBC1D8 (TBC1 domain family member 8)
- SMOC1 (SPARC related modular calcium binding 1)
- CDH4 (cadherin 4)
- RPS21 (ribosomal protein S21)
- DHRSX (dehydrogenase/reductase X-linked)
- AK1 (adenylate kinase 1)
- UBC (ubiquitin C)
- FUS (FUS DNA/RNA binding protein)
- CFLAR (CASP8 and FADD like apoptosis regulator)
- SRGAP1 (SLIT-ROBO Rho GTPase activating protein 1)
- MSRB3 (methionine sulfoxide reductase B3)
- ASH1L (ASH1 like histone lysine methyltransferase)
- RHOA (ras homolog family member A)
- SLC35F3 (solute carrier family 35 member F3)
- RPS6 (ribosomal protein S6)
- CALD1 (caldesmon 1)
- RPS10 (ribosomal protein S10)
- RAB1A (RAB1A, member RAS oncogene family)
- NLK (nemo like kinase)
- TNS3 (tensin 3)
- POLR2A (RNA polymerase II subunit A)
- CAMK1D (calcium/calmodulin dependent protein kinase ID)
- COTL1 (coactosin like F-actin binding protein 1)
- NUMB (NUMB endocytic adaptor protein)
- RERE (arginine-glutamic acid dipeptide repeats)
- RPS13 (ribosomal protein S13)
- RAD51B (RAD51 paralog B)
- DOCK5 (dedicator of cytokinesis 5)
- SNX14 (sorting nexin 14)
- TRMT112 (tRNA methyltransferase activator subunit 11-2)
- ARHGEF28 (Rho guanine nucleotide exchange factor 28)
- RPL38 (ribosomal protein L38)
- ARMH4 (armadillo like helical domain containing 4)
- CARS1 (cysteinyl-tRNA synthetase 1)
- COPA (coat protein complex I subunit alpha)
- CFDP1 (chromatin remodeling protein CFDP1)
- NF1 (neurofibromin 1)
- FLNB (filamin B)
- USP34 (ubiquitin specific peptidase 34)
- SIPA1L1 (signal induced proliferation associated 1 like 1)
- CTNND1 (catenin delta 1)
- SBF2 (SET binding factor 2)
- UBASH3B (ubiquitin associated and SH3 domain containing B)
- RAN (RAN, member RAS oncogene family)
- RPL9 (ribosomal protein L9)
- AP2B1 (adaptor related protein complex 2 subunit beta 1)
